Organism: Mus musculus
Source: Enrichr library RNAseq Automatic GEO Signatures Mouse
Set type: genes differentially expressed between conditions of a GEO RNA-seq study

Up-regulated or higher (250):
Aass, Abcc12, Ace2, Acot7, Acvr1c, Adora2a, Agpat4, Agtr1a, Alcam, Ambp, Anks1b, App, Areg, Arg1, Arid5b, Arl4d, Arrdc4, Asic2, Asph, Bambi, Basp1, Bdnf, Bend4, Bnc2, C1qtnf1,
Cacna1h, Cacna2d2, Cadm1, Calb1, Camk1d, Caprin2, Cpb2, Card19, Cbln4, Ccdc154, Cd24a, Cd9, Cdh23, Cdh26, Ceacam10, Cemip, Cers6, Chl1, Clmn, Clstn2, Cmtm8, Cntnap4, Cntnap5b, Col1a1, Col1a2,
Col6a5, Creg2, Creld2, Ctnna3, Dad1, Dapk1, Dclk1, Dcp2, Dennd2a, Derl3, Deup1, Diras2, Doc2b, Dscam, Dynll1, Efnb3, Egf, Lbp, Enpp1, Epb41l4a, Fam149a, Fam163a, Fam167a, Fermt1, Ffar4,
Fgf14, Fh1, Folr1, Frat1, Frem2, Frmd4b, Gabrg1, Gde1, Gm15459, Gm6733, Gm8730, Gm9797, Gpm6a, Gpr155, Gpr68, Gprc5b, Grid1, Gstp1, Gucy2c, H2-T23, H2bc23, Higd1a, Hmgb3, Hs3st1, Hycc1,
Il1rap, Insyn2b, Irak3, Ism1, Kcnj13, Kcnj5, Kcnk9, Kctd12, Kctd8, Kifc3, Klhdc8b, Lima1, Lrig1, Lrp8, Lrrc42, Lrrc75b, Lrrc8b, Lrrtm3, Ly6h, Magi3, Man1c1, Mavs, Mctp2, Megf10, Mest,
Mob3b, Mospd1, Msi1, Mvb12b, Myo1b, Myrf, Nab1, Ncam2, Nebl, Necab1, Neurl1a, Nhsl1, Npy, Nrip1, Nt5e, Ntn4, Nuggc, Ogfod3, Otof, Ovol2, Oxtr, Parm1, Pdcd4, Pde10a, Pde11a,
Pde6c, Pdia4, Pdzrn3, Phox2b, Pkhd1l1, Pak1, Plekha1, Plekha7, Plekhb1, Plekhg1, Pls3, Plxna3, Rbp4, Ppard, Pphln1, Ppp1r10, Ppp2r2a, Ppp3ca, Ppy, Prtg, Pthlh, Ptpn14, Pygb, Pyy, Rab27b,
Rab39a, Ramp1, Rcn1, Rcn3, Retreg1, Rnaset2b, Rnd3, Rpl15, Rpl27, Rpl31, Rpl37, Rpl37a, Rps18, Rps25, Rps27rt, Ryr3, Secisbp2l, Sema3e, Serpina1a, Serpina1d, Sez6, Sfrp1, Sgcd, Sgms1, Shisal2b,
Slc22a4, Slc35f4, Slc39a11, Slc41a2, Slc5a10, Slit1, Smarca2, Smco4, Snx18, Sorcs2, Sox6, Spats2, Spats2l, Spock3, Sstr1, Ston2, Stxbp5l, Sv2b, Sv2c, Svil, Syne1, Syt16, Syt5, Sytl3, Tenm4,
Timp1, Tle4, Tmcc3, Tmem184c, Tmie, Tmtc1, Tnfrsf21, Top1mt, Top2b, Tpbg, Tpm1, Tpst1, Trim2, Tspan8, Tubb2b, Txnip, Uchl1, Unc5d, Unkl, Usp11, Vwa2, Wipi1, Zbtb47, Zcchc12, Zfp608

Down-regulated or lower (250):
Slc7a4, Tmem163, Steap2, Abca2, Rcan2, Comt, Hcn4, Itpr3, Glb1l2, Hs3st6, Muc4, Vash1, Nptxr, Dyrk2, Pigh, Lrfn4, Snph, Gabbr2, Th, Rab6a, Atm, Napa, Gnpda1, Nt5dc2, Gm12397,
Adarb1, Gm3373, Prss53, Idh2, Fn3k, Glul, Reps2, Fam135b, Fras1, Gm2974, Slc4a10, Gpr142, Cln6, Insrr, Ppm1b, Tbc1d24, Hfe, Stard8, Tmem150c, Lancl3, Lmx1b, Rhobtb1, Mroh1, Ttc28, AI413582,
Elk3, Wsb2, Nuak1, Six4, Fmnl2, Pcdhga5, Rgs5, Robo1, Fbxo2, St6galnac6, Aldh5a1, Kcnab3, Dcaf12l1, Bcl6b, mt-Nd2, Lrrc10b, P2ry6, Zdhhc3, Dhrs4, Cdkn2c, Pcsk9, 5031439G07Rik, Shisa2, Sez6l, Fxyd6,
Abcc4, Abat, Spock1, Tmem256, Tle3, Adh1, Gipr, Cdh7, Vdr, Kif19a, Lhfpl5, Scly, Creg1, Slc30a8, Gm3194, Carmil3, Atp2b2, Grin2c, Vps13c, Zdhhc2, Ptpru, Prkag2, Dusp18, Ca15, Plet1,
Ctns, Pde5a, Ttyh2, Adgrv1, Kcnj12, Chrm3, Kif1a, Akr1c14, Lrrn1, Nkx6-1, Slc2a2, Mt1, Rtl5, Elmod2, Dlgap1, Smug1, Zfp541, Adora1, Osbpl8, Stxbp1, Adam9, Naga, Rasd1, Sack1g, Rab37,
Tnik, Sv2a, Slc12a7, Tmem215, Shc2, Fnip1, Cerk, Mafg, Zfp92, Fhad1, Hexa, Vsnl1, Mospd2, Foxred2, Flcn, Sytl4, Sec14l1, mt-Nd6, Itgav, Neil2, Slc38a7, Phyhip, Gpr158, Sult1c2, Asah1,
Trmt9b, Phactr1, Gm10409, Defb1, Zfyve21, Gjd2, Grina, Sptbn4, Pcx, Svip, Grk3, Mtss2, Plppr1, Phactr3, Camk2n1, Gm18537, Hs1bp3, Septin3, Gm10406, Asic1, Slc36a1, Gpr27, Gstz1, Scpep1, Il17re,
Ppp1r1a, Nr1h4, Mindy2, Gm3558, Enpp5, Agpat3, Vldlr, Ucn3, Mfsd1, Ust, Gm3383, Ninj1, Tmem121b, Atp2a3, Sdk2, Gm3020, Ky, Rragd, Myo18a, Lifr, Etv5, Hspa12a, Hdhd5, Sgpl1, Fads1,
Tm7sf2, Mlxipl, Syt2, Cdh8, Rasgrf1, Slc22a23, Vegfa, Trub1, Slc35d3, Tmprss4, Mboat2, Mpp3, Dagla, Tigar, Fbxo27, Dennd4c, Cib3, Hdac5, Gad1, Fhdc1, Fhod3, Dcun1d3, Appl2, B230217C12Rik, Lrp5,
Sncb, Tlr2, Sh3pxd2a, Rps6ka2, Lamtor3l, Mt2, Arhgef17, Cmpk2, Dnajc24, Atp2a2, Ctnnbip1, Trpm5, Lingo3, Fam20a, Ptprr, Ret, Trim37, Sepsecs, Kat2b, Dpp7, Fbxl2, Grtp1, Pgf, Nrxn1, Phf20l1

Gene list: Islets Beta Specific Nkx2 GSE79723 1
Study: GSE79723
